# Bcl11b Down-Regulated Genes In Mouse Striatal Cells GSE31096

Organism: Homo sapiens
Source: Enrichr library HDSigDB Human 2021
Set type: gene signatures collected for Huntington's disease research
Resource: https://www.hdinhd.org/

Genes (29):
- APPL2 (adaptor protein, phosphotyrosine interacting with PH domain and leucine zipper 2)
- ARTN (artemin)
- BCAR3 (BCAR3 adaptor protein, NSP family member)
- CDSN (corneodesmosin)
- CHRD (chordin)
- CHST1 (carbohydrate sulfotransferase 1)
- COL7A1 (collagen type VII alpha 1 chain)
- CXCR6 (C-X-C motif chemokine receptor 6)
- DPYSL4 (dihydropyrimidinase like 4)
- FOXC2 (forkhead box C2)
- GLB1 (galactosidase beta 1)
- GPER1 (G protein-coupled estrogen receptor 1)
- GXYLT2 (glucoside xylosyltransferase 2)
- IL17RD (interleukin 17 receptor D)
- MAL (mal, T cell differentiation protein (MAL blood group))
- MAPK12 (mitogen-activated protein kinase 12)
- NCALD (neurocalcin delta)
- NRBP2 (nuclear receptor binding protein 2)
- PIK3IP1 (phosphoinositide-3-kinase interacting protein 1)
- PRELP (proline and arginine rich end leucine rich repeat protein)
- RAB32 (RAB32, member RAS oncogene family)
- RAB7B (RAB7B, member RAS oncogene family)
- RXFP3 (relaxin family peptide receptor 3)
- SERTAD4 (SERTA domain containing 4)
- TGFBR1 (transforming growth factor beta receptor 1)
- TNXA (tenascin XA (pseudogene))
- TNXB (tenascin XB)
- TSPOAP1 (TSPO associated protein 1)
- VASN (vasorin)

Study: GSE31096
